Loratadine
Homo sapiens, Enrichr library LINCS L1000 Chem Pert Consensus Sigs

Set type: genes differentially expressed after treatment with a drug or compound
Resource: https://maayanlab.cloud/sigcom-lincs/#/Download

Up-regulated or higher (245):
IL18, ISG15, SAT1, DNASE2, TNFAIP6, OAS1, ERG, PI3, TCTN3, S100A2, ANXA2, DYNLL1, LTF, SGPP1, BZW2, IFIT5, SMYD3, RHOB, MMP12, EFHD1, COL11A1, CREB1, ICAM2, IDI1, IFITM1,
MMP7, ADK, ZWILCH, TM9SF3, CHI3L2, SHLD2, TPD52, KLF2, SERPINA3, CLDN3, DLK1, HERPUD1, RPP30, JAG1, YPEL1, METTL5, LY6D, FABP7, IFI44L, AQP4, PROM1, ASPN, HIGD1A, GNAI1, LSM2,
CRABP1, HAT1, HTATIP2, ADIRF, CTSZ, HOPX, FKBP1B, SLC37A4, CAPG, NFIB, PLK2, EIF2S2, IL13RA2, CTNNAL1, HEBP1, ELF5, ABHD6, SPARCL1, PENK, ASAP2, PDGFRA, TSPYL5, QTMAN, KLF4, PSMG1,
PDK3, WBP1L, SERPINI1, CXCL2, LYRM4, CLDN8, EMP1, RNASE1, GPM6B, PSD3, SPINK2, PPA1, SPP1, RCAN2, BBX, POLR2I, ANXA6, IDE, MRPS16, YWHAH, CLEC3B, TTLL1, LMO4, PFKL, HSPA8,
MEF2C, DRC9, AVPI1, WASHC3, CCL4, GPRC5A, ENPP4, CSRP2, EPHA4, DIPK1A, MCTS1, CPM, CEP55, ITM2A, VCAM1, PDE4DIP, RGS1, COL5A2, SHOC2, ESD, COX15, EPB41L4B, S100A14, FKBP5, NPC2,
FAM171A1, CD52, ABLIM1, ALCAM, DCLK1, ENTPD1, SCN3A, GLUD1, ZNF430, TYRP1, TSPAN8, NPRL2, CCNB2, GJA1, SELE, GSTZ1, DKK1, CRIP1, LAMP3, IGFBP6, MYLIP, COL3A1, PALLD, CD99, ODC1,
KRT19, NUPR1, NEBL, KCNJ2, CPE, PER2, COBLL1, OAS2, PSAP, PPM1H, CXCL3, ARL6IP1, JUNB, IFI27, RCAN1, SCP2, C2CD5, IFIH1, EGR1, MXRA7, ADD3, MSMO1, AREG, RELB, GUCY1A1,
BLNK, FGL2, KLRK1, SLC5A6, TUBB2A, PFKP, DCN, EGR3, PDIA3, EFNB2, ACTA2, YWHAQ, PRKCH, TFDP2, CEBPG, GLO1, FKBP11, TM4SF1, ACSL5, RGS4, CHMP6, PADI2, ITGB1BP1, GTPBP8, CDH1,
CD34, IFIT1, PTPRN2, DEPP1, MCTP1, UCHL1, GPER1, ATF3, USP13, AOC1, SFN, IFITM3, LGALS1, FRZB, CD59, SCD, CLU, JCHAIN, IFI6, CTSK, TUBB3, SH3GLB2, TACSTD2, IFI44, ARL3,
HSD11B1, SPOCK1, E2F2, NTRK2, PPP2R3C, PGAM1, CYP1B1, GNAS, MGP, UBE2S, GRIA2, PDE1A, CNR1, TBXA2R, SSBP2, METRN, KRAS, CSTB, ABCA8, MLF1

Down-regulated or lower (242):
ABCC3, ACAD8, ACADVL, ACSL1, ACVR1B, ADAM10, ADARB1, ADCY1, ADGRE5, ADH1B, ADIPOQ, AHSP, AKR1C3, ALB, ALDH1A1, ANXA9, AP3D1, APOD, AQP1, ARHGDIB, ASPH, ASRGL1, AZGP1, B4GALT5, BACH2,
BEX3, BTBD3, C3, C7, CA12, CA3, CAMK2N1, CASP10, CASP3, CASP8, CCDC86, CCNL2, CD36, CDC42EP3, CDH13, CDH2, CDKN2A, CDKN2C, CELF1, CES3, CFD, CHD9, CLNS1A, CNDP2, CPD,
CPS1, CTSA, CTSC, CUX1, DNMT3A, DZIP1, EBLN2, EDEM1, ELAC2, EMX2, EXOC7, FABP4, FARP1, FBLN1, FBXO11, FGFR1, FHOD3, FXYD5, G0S2, GAB2, GABRE, GAS6, GATA2, GBP2, GDF15,
GSDMB, GSTA1, HAL, HBB, HBD, HDAC4, HERC2, HK2, HLA-DQA1, HOMER2, HOXB2, HOXB6, HOXC6, HP, HSD17B11, HSPA6, HSPG2, IDO1, IGF1, IGFBP4, IGHMBP2, IKBKE, IPO13, IRF8, ITGA6,
KCTD14, KDM3B, KRT15, KRT8, L1CAM, LACTB2, LAMA4, LAMA5, LAMB1, LEF1, LGALS3BP, LPP, LYZ, MAF, MAP4K3, MAPKAPK2, MARCKSL1, MAST2, MCUB, MGLL, MID1, MLXIP, MMP2, MS4A3, MTR,
MTUS1, MUC16, MUC5B, MX2, MXRA5, NAA40, NAGPA, NBPF10, NDRG1, NELL2, NES, NF1, NFE2L3, NID1, NIT1, NKX3-1, NOL3, NOP56, NPAS2, NUCB1, OPN3, ORC1, PCK1, PCNA, PCSK5,
PDZK1, PDZK1IP1, PEG10, PEX11A, PFKFB3, PIAS3, PIM1, PLAT, PLCB1, PLEKHS1, PLIN1, PODXL, PPFIA1, PRKAR2B, PRKCA, PXDN, PYCARD, RAB11FIP2, RABGGTB, RAD51AP1, RBM26, RBM4, RBM6, REC8, RFTN1,
RNF128, RNPEP, RPIA, RRBP1, RRS1, RSF1, RTN2, RUFY2, S100A12, S100A8, S100A9, SCAF4, SCD5, SCGB2A1, SDC3, SELENBP1, SERPINB3, SETBP1, SGK1, SLC23A2, SLC30A1, SLC6A8, SMC1A, SMTN, SOCS1,
SPATA20, SPG7, SPON1, SPRY4, SRGN, SUB1, TBX3, TCN1, TENT4A, TFAP2C, TFF1, TFF3, TFPI2, TGFB1I1, TGFBR2, TGM2, THAP11, TIAM1, TIMM9, TMEM123, TMEM243, TMEM63A, TMEM94, TNC, TNFRSF10B,
TNFRSF21, TOR1AIP1, TPP1, TPP2, TRIM14, TRIM2, TRIM22, TUFM, TUT4, UCP2, VAV3, WT1, YTHDC2, ZBTB20, ZC3HAV1, ZCCHC24, ZNF512B
